# BRD-K36237864

Organism: Homo sapiens
Source: Harmonizome dataset LINCS L1000 CMAP Chemical Perturbation Consensus Signatures
Set type: small molecule perturbation
Association: gene-small molecule associations by differential expression of gene following small molecule perturbation
Measurement: gene expression by L1000 assay

Increased expression (259):
RPIA, NEDD9, IL21R, IFI44, FOXN3, TNFAIP3, MARCHF6, EBI3, CHD1, IZUMO4, DBH, DAG1, ATP1A3, DEPP1, SORL1, PHF11, UROS, ASXL1, EPAS1, PKIA, ACSS3, TH, SNAI1, ATP2A2, ENDOD1,
RFTN1, PPP6C, MAP4K2, IFI44L, MINDY2, HABP4, PHF7, PYY2, ANO10, MYH6, FSTL3, CDKN2B, WRN, RFX2, DDN, SACS, ISG15, PDZD7, FBXW2, NDRG4, PDZD2, SLC39A8, NEFM, MTRF1, UCN,
TMEM259, ITGB2, HS6ST1, GPRC5C, TSC1, HTRA2, TOMM20, ITPKC, IFI30, IL33R, VPS13B, MAB21L2, ST6GALNAC4, TM7SF2, HNRNPUL2, PAPSS2, VWA8, NAA16, RPS10, MAFK, NRCAM, CLPB, CEP85, ACADL, ARID4B,
COLQ, STK3, PIN1P1, PTPN21, ITPR2, TACR3, GPC4, LTA, L1CAM, SGCA, GTF2F2, FZR1, LRRFIP2, ZBTB32, OTUD7B, ALAD, IFI6, TRAK2, GAP43, PRPH, RRAS, POLR1D, MED4, IQSEC1, GRK5,
RAB14, LAPTM5, MBL1P, CAMLG, IFI27, CUL3, EEF1A2, AQP4, ATP7A, ADAMTS8, GAPVD1, PREP, FNDC3A, TBX10, ERCC2, KANK3, CD3G, KLK14, OSBPL3, ITSN2, ONECUT2, GNRH1, GPR135, C2CD2, NMRK2,
SLC6A4, TULP1, THEMIS2, AGER, FAF2, TMEM160, AKAP8L, ZNF79, GPR32, FKTN, IL18R1, MIPEP, FYCO1, MYOZ2, LZTS3, EIF5B, ASAP3, PDE6G, CCNA1, SH2B2, MTRR, CYP1A1, FNDC8, SSTR5, COL4A2,
ITGAV, TOP6BL, GJD2, CYP3A4, IRF7, PIK3C2A, RGS9, PRKAA1, TCP11L1, GSN, MRPL34, SERPINB9, SAP30L, IL15, HERC1, SPAG8, NTRK1, P2RX3, GOLGA2P5, PDGFB, CDH6, ATXN1, HMBOX1, ADCY9, AOPEP,
NFE2L1, LAMP3, MYO9B, DDC, CCDC6, MYCT1, CTSD, CHRNA3, PEX5, RBFOX1, AGMAT, MRPS31, PALLD, MTUS1, ASCC3, TNFSF4, GMDS, MEF2A, HSD3B1, CDX2, RBCK1, SLAMF1, ATP8A1, KLHL24, TNNT2,
FAM30A, HAND1, RIMBP2, DDX11, MX1, SOCS7, PDGFA, CYP11A1, MBNL2, TM2D3, PECR, DBNDD1, HDHD3, ZNF428, MCC, KLK15, DPP4, HOXC8, TNP1, NR2C1, NUDT15, EMX2, DSE, RELB, FMO5,
TLE3, NR4A3, PRMT7, MAPRE3, PIP5K1B, ERAP1, WNT7A, LAMP2, TPSD1, GID4, TIMM44, ARHGEF3, CCDC28B, NCBP1, CALM3, IL32, CCL22, TBC1D17, VPS53, PHOX2B, PAM, FBXO22, PIGA, GNPAT, MBD1,
RBM39, B3GNT2, AKAP11, PFKM, MX2, EFEMP1, CBLB, DDX60, EHBP1

Decreased expression (276):
MSRA, ADGRA3, ENOSF1, DENND2D, IFNA4, ZNF280A, NFYC, PRSS16, CSN1S1, IFNA10, ZNF287, ZNF835, LPA, ACVR2B-AS1, OR2B6, NETO2, EIPR1, PRR13, SFI1, PTPN18, FRK, PAX4, FPR2, KIR2DL4, PPP1R17,
CCDC177, ZNF507, DCLK2, NDUFB2-AS1, TNFRSF1A, UBE2I, CADPS2, ELK4, SNU13, OLIG2, NR0B1, KCNN2, PLAGL1, DHDDS, TMEM248, SH3GL2, TAS2R14, ANGPTL2, RFPL3, TRIM44, PID1, UBE2E3, ASPH, CYP4F3, KCNJ10,
TRIM27, CFL1, IFNA14, MEFV, NELFCD, GRIN2B, ZNF74, GLS2, RAB36, QSOX1, PRAME, IFNB1, UMPS, BAZ1B, TLR8, NRN1, ETV1, COPZ1, THNSL1, DLK2, IFNA16, CD63, SECTM1, CYLC1, MFSD1,
ZNF804A, INPP1, KRT10, ADRA1D, NEU3, PPP1R9A, TRIT1, PDGFC, RFC4, DNAL4, EPCAM, ACO1, KDM8, SIRAL2, LDHB, ST8SIA1, MSL1, DGKG, OLFM4, FAM204A, BCAN, MYL6, MAGEF1, FASTK, TMEM186,
P2RY13, FAM149A, SOCS6, COL4A6, NSUN7, KRTAP9-9, TMEM134, KRTAP5-8, PIMREG, ERGIC3, CLEC4E, GATAD1, RHPN1-AS1, CRISP1, KCNJ6, COMT, ELSPBP1, CEBPD, MARCHF1, CTDNEP1, OR7A17, PHLDA1, TAS2R8, BANP, KCNJ2,
IFNA7, GDI2, CA1, PSMA7, NEIL3, LALBA, CTDSP2, DPY19L2P2, FAM66D, ANO1, TMEM63A, TGFBR3, B3GAT1, LILRB5, COPS6, KLF2, MMP20, EGLN1, NFS1, USP29, NDUFB2, STAMBP, ZNF492, NKX2-2, TMPRSS11E,
SLC25A24, CLCA4, OLAH, KERA, ELOVL1, ATP1B1, KRIT1, FAM13C, RAG1, DPY19L1P1, FUT9, TXLNA, CNKSR2, CYP2C19, CFD, NOL4, MMP16, PSMB2, TDRD12, EIF3I, IFT46, RFPL1, ZNF426, AGO1, RERGL,
TNMD, PARL, KCNJ16, HGSNAT, ATP5F1A, ZBED5, CACNA1A, AP3M2, RBFA, FCAR, DLGAP1, SQOR, FNTA, GP6, DYNLRB1, IMPDH1, ADAMTS6, ELOB, RANBP1, PSMD11, EEF1AKMT3, NANOG, PDE3B, HAUS5, SLC20A2,
VPS35L, VPS35, ZER1, MED8, PHC2, BEX1, TAAR2, MCM3, IFT70A, CCDC144A, ISLR, KIAA0319, ANAPC13, ATP8B4, SMO, LONP2, AP3S2, ORAI3, ROPN1B, GSTT2, MPHOSPH6, TRMT5, OTUB1, MRGBP, UBE2L3,
CTAGE1, TLE2, CBLN1, CHCHD2, KRT32, ITPR1, MOG, SFRP1, ANP32A, RANBP3, CCT6B, OPHN1, MITF, RALB, C1orf21, RFPL1S, ANKRD34C, SCD5, SYNRG, LASP1, EIF4ENIF1, ZNF816, ZNF675, CFAP68, GNAZ,
MAPK1, PSME3IP1, TCF12, MYEF2, PCDHGA9, MTARC1, CPEB1, TMEM11, RNPEP, RALYL, GLRB, PPP4R3B, SLC5A7, FAM186A, DCTD, ICMT, PSMB3, PIK3C3, PCCA, PPEF2, M6PR, NMT1, ZNF154, KIAA0408, MRPL40,
LMF1
